Organism: Homo sapiens
Source: Harmonizome dataset LINCS L1000 CMAP Signatures of Differentially Expressed Genes for Small Molecules
Set type: small molecule perturbation
Association: gene-small molecule associations by differential expression of gene following small molecule perturbation
Measurement: gene expression by L1000 assay

Increased expression (10):
- 1060P11.3
- AMDHD2 (amidohydrolase domain containing 2)
- C2CD2 (C2 calcium dependent domain containing 2)
- CYP1B1 (cytochrome P450 family 1 subfamily B member 1)
- EMX2 (empty spiracles homeobox 2)
- MAFB (MAF bZIP transcription factor B)
- NQO1 (NAD(P)H quinone dehydrogenase 1)
- RAMP1 (receptor activity modifying protein 1)
- RCAN1 (regulator of calcineurin 1)
- TOB1 (transducer of ERBB2, 1)

Decreased expression (13):
- DLK1 (delta like non-canonical Notch ligand 1)
- GJA1 (gap junction protein alpha 1)
- FN1 (fibronectin 1)
- CCND2 (cyclin D2)
- DLC1 (DLC1 Rho GTPase activating protein)
- RNF167 (ring finger protein 167)
- LAMP5 (lysosome associated membrane protein 5)
- NRN1 (neuritin 1)
- ETS1 (ETS proto-oncogene 1, transcription factor)
- KANK1 (KN motif and ankyrin repeat domains 1)
- COL4A1 (collagen type IV alpha 1 chain)
- ASCL1 (achaete-scute family bHLH transcription factor 1)
- FABP7 (fatty acid binding protein 7)

Set: BRD-K57545991_-666_MCF7_6.0_h_10.0_um
